Set: PINK1 KO MOUSE GSE60413 SAMPLE 2266
Species: Mus musculus
Database: KEA3, kinase perturbations GEO library
Content: genes that change after a single kinase is perturbed (GEO study)

Genes (250):
1300002E11Rik, Cabcoco1, 2010320M18Rik, 2310035P21Rik, 2310047N11Rik, 2310050P20Rik, 2810428J06Rik, 2900016J10Rik, 3100002H09Rik, 3110005L24Rik, 3110027N22Rik, Zfp983, 4732423E21Rik, 4732468M13Rik, 4930403O15Rik, 4932439E07Rik, 4932441J04Rik, 4933438K21Rik, 5830443J22Rik, Pura, 6330563C09Rik, 6430500C12Rik, 6820402I19Rik, 9130004J05Rik, 9130230N09Rik,
9330118A15Rik, 9430047L24Rik, 9430082L08Rik, 9630019E01Rik, A030005L19Rik, A030007N12Rik, A130004G11Rik, A230059L01Rik, A430108G06Rik, A630057N01Rik, A630072M18Rik, A730073F16RIK, A930035D04Rik, Aard, Abi3bp, Adamts20, Adcy8, Agmo, AI503301, AI836737, Aif1, Aldh1a7, Aldh1l2, Ap1s3, AU015603,
AU019157, AU021001, AY512938, B430316J06Rik, B930095G15Rik, Bag2, Bank1, BB116930, BB182297, BB211804, BC028454, Bhlhe22, Blnk, C030013G03Rik, C130079B09Rik, C130090I23Rik, Cdr1os, C230011H18Rik, C79242, Cavin2, Ccdc159, Ccdc25, Cck, Ccl27b, Ccn3,
Ccnj, Pierce2, Cd34, Cd52, Cd99, Cep290, Cep83os, Cidea, Cideb, Cldn23, Clec7a, Cntn6, Cntnap4, Col6a3, Cox7b2, Cpap, Crhbp, Cth, Ctse, Cxcl13, Cyp39a1, Cyp4f14, Cyp4f16, D11Ertd80e, Mtnap1,
D230021J17Rik, Det1, Dhrs11, Dlx6, Egr2, Elovl2, Enpep, Epha6, Erich6, Fam53b, Fezf2, Fhod3, Ficd, Filip1l, Fnip2, Folh1, Fosb, Frzb, Fxyd7, Gab3, Gadd45a, Galntl6, Gbp2, Gfap, Glra2,
Gm10796, Gm11772, Ccl27al, Ifit1bl1, Catspere2, Gm2223, Pdcd5-ps, Gm4415, Gm6756, GM7111, Hapstr2, Gm7420, Gusb, Gvin1, H3c2, Haus3, Haus6, H2ac23, H3c15, Hsd3b7, Hypk, Irf8, Islr, Itfg2, Jmjd8,
Jpt2, Kcnh5, Lncpint, LOC100505208, Lrp4, Lum, Macroh2a2, Mamdc2, Manba, Mapk12, Mcm8, Mei1, Mei4, Mgat4c, Mkrn3, Mlip, Mme, Mmgt2, Morc2b, Morc4, Mpzl2, Mtss2, Naglu, Neu2, Neurod6,
Nhlrc3, Nkx2-2, Nrn1, Nxph2, Pabir2, Pamr1, Parp11, Pcdh1, Pde5a, Pdlim2, Pelo, Phf21b, Phgdh, Phldb2, Pink1, Pla2g4a, Pm20d2, Ppef2, Prmt6, Prss12, Pwwp3b, Pygo1, Rad1, Rhoj, Rhpn2,
Rnd3, Rras2, S100a4, Serpina1c, Serping1, Six3os1, Slc17a7, Slc18a2, Slc6a20a, Smc2os, Snapc5, Sox8, Spata1, Spp1, Srsf10, Suox, Tbc1d10c, Tefm, Terb1, Thbd, Tie1, Trhde, Trhr, Trim13, Trpc5,
Ift70a1, Tubgcp6, Uty, Vasn, Wnt2, Yy2, Zcchc3, Zfand4, Zfp146, Zfp229, Zfp438, Zfp472, Zfp518a, Zfp551, Zfp58, Zfp60, Zfp605, Zfp748, Zfp781b, Zfp874b, Zfp879, Zfp934, Zfp105, Zfp418, Zfp74
